# Retinoic acid_HCT15

Organism: Homo sapiens
Source: Harmonizome dataset Tahoe Therapeutics Tahoe 100M Perturbation Atlas
Set type: drug perturbation
Association: gene-drug perturbation associations by differential expression of gene following drug perturbation
Measurement: gene expression by RNA-seq

Retinoic acid perturbation in HCT15 cell line (Tahoe Therapeutics)

Increased expression (100):
- GBE1 (1,4-alpha-glucan branching enzyme 1)
- HSP90AA1 (heat shock protein 90 alpha family class A member 1)
- HSP90B1 (heat shock protein 90 beta family member 1)
- ERO1A (endoplasmic reticulum oxidoreductase 1 alpha)
- PRELID2 (PRELI domain containing 2)
- P4HA1 (prolyl 4-hydroxylase subunit alpha 1)
- PLOD2 (procollagen-lysine,2-oxoglutarate 5-dioxygenase 2)
- AHNAK (AHNAK nucleoprotein)
- NDRG1 (N-myc downstream regulated 1)
- BNIP3L (BCL2 interacting protein 3 like)
- P4HB (prolyl 4-hydroxylase subunit beta)
- TBC1D22A (TBC1 domain family member 22A)
- TOP2A (DNA topoisomerase II alpha)
- PTMA (prothymosin alpha)
- UBA6 (ubiquitin like modifier activating enzyme 6)
- MKI67 (marker of proliferation Ki-67)
- FHIT (fragile histidine triad diadenosine triphosphatase)
- PCM1 (pericentriolar material 1)
- SEC24D (SEC24 homolog D, COPII component)
- UBR5 (ubiquitin protein ligase E3 component n-recognin 5)
- OGA (O-GlcNAcase)
- FAM168A (family with sequence similarity 168 member A)
- SOS1 (SOS Ras/Rac guanine nucleotide exchange factor 1)
- KIF5B (kinesin family member 5B)
- GFPT1 (glutamine--fructose-6-phosphate transaminase 1)
- PDIA3 (protein disulfide isomerase family A member 3)
- USP37 (ubiquitin specific peptidase 37)
- PFKFB4 (6-phosphofructo-2-kinase/fructose-2,6-biphosphatase 4)
- ZNF148 (zinc finger protein 148)
- TPM3 (tropomyosin 3)
- HELZ (helicase with zinc finger)
- HSP90AB1 (heat shock protein 90 alpha family class B member 1)
- CANX (calnexin)
- TMF1 (TATA element modulatory factor 1)
- SMYD3 (SET and MYND domain containing 3)
- KDM2A (lysine demethylase 2A)
- RAB1A (RAB1A, member RAS oncogene family)
- EIF4G2 (eukaryotic translation initiation factor 4 gamma 2)
- SETD5 (SET domain containing 5)
- ZNF292 (zinc finger protein 292)
- MATR3 (matrin 3)
- SPAG9 (sperm associated antigen 9)
- SPTAN1 (spectrin alpha, non-erythrocytic 1)
- FHIP1A (FHF complex subunit HOOK interacting protein 1A)
- ESYT2 (extended synaptotagmin 2)
- BTAF1 (B-TFIID TATA-box binding protein associated factor 1)
- CENPF (centromere protein F)
- MED13 (mediator complex subunit 13)
- RNMT (RNA guanine-7 methyltransferase)
- EGLN1 (egl-9 family hypoxia inducible factor 1)
- ERRFI1 (ERBB receptor feedback inhibitor 1)
- LMAN1 (lectin, mannose binding 1)
- KDM3A (lysine demethylase 3A)
- TRA2A (transformer 2 alpha homolog)
- KPNB1 (karyopherin subunit beta 1)
- HSPA8 (heat shock protein family A (Hsp70) member 8)
- SEC31A (SEC31 homolog A, COPII component)
- ERO1B (endoplasmic reticulum oxidoreductase 1 beta)
- ZC3H11A (zinc finger CCCH-type containing 11A)
- MKLN1 (muskelin 1)
- NF1 (neurofibromin 1)
- ARHGEF12 (Rho guanine nucleotide exchange factor 12)
- WDPCP (WD repeat containing planar cell polarity effector)
- GOLGA4 (golgin A4)
- ZNF638 (zinc finger protein 638)
- ANKRD11 (ankyrin repeat domain 11)
- FAT1 (FAT atypical cadherin 1)
- BRD2 (bromodomain containing 2)
- DDIT4 (DNA damage inducible transcript 4)
- FUS (FUS DNA/RNA binding protein)
- FBXO11 (F-box protein 11)
- MAPK1IP1L (mitogen-activated protein kinase 1 interacting protein 1 like)
- HNRNPA1 (heterogeneous nuclear ribonucleoprotein A1)
- CSNK1A1 (casein kinase 1 alpha 1)
- IQGAP1 (IQ motif containing GTPase activating protein 1)
- MYH9 (myosin heavy chain 9)
- COPA (coat protein complex I subunit alpha)
- HSPD1 (heat shock protein family D (Hsp60) member 1)
- RBM39 (RNA binding motif protein 39)
- TAF15 (TATA-box binding protein associated factor 15)
- EPRS1 (glutamyl-prolyl-tRNA synthetase 1)
- LASP1 (LIM and SH3 protein 1)
- COPB1 (coat protein complex I subunit beta 1)
- FNBP1L (formin binding protein 1 like)
- SMG1 (SMG1 nonsense mediated mRNA decay associated PI3K related kinase)
- PKM (pyruvate kinase M1/2)
- DSPP (dentin sialophosphoprotein)
- TFG (trafficking from ER to golgi regulator)
- HNRNPDL (heterogeneous nuclear ribonucleoprotein D like)
- PELI1 (pellino E3 ubiquitin protein ligase 1)
- RNF24 (ring finger protein 24)
- PRKDC (protein kinase, DNA-activated, catalytic subunit)
- LCOR (ligand dependent nuclear receptor corepressor)
- MARCHF6 (membrane associated ring-CH-type finger 6)
- TXNIP (thioredoxin interacting protein)
- COG6 (component of oligomeric golgi complex 6)
- KDM5B (lysine demethylase 5B)
- AKAP10 (A-kinase anchoring protein 10)
- LOC112694756 (uncharaterized LOC112694756)
- SUCO (SUN domain containing ossification factor)

Decreased expression (100):
TPT1, RPS6, SCD, TMSB10, EGR1, RPL26, RPL34, RPL35A, SLC38A2, MIDN, RPS8, SERPINB1, RPLP2, S100A10, SERINC5, RPL37A, SPDYA, RPL12, RPL23, PATJ, RPL36, RPS13, EIF1, HMGA1, RPS21,
RPS19, RPL31, PTPRK, RPS12, RPS3, RPL18, RACK1, RPL19, RPL11, RPL37, RPS27, TENM3, RAD51B, ANKRD17, ACACA, IFITM3, ZCCHC7, RPS17, EHBP1, SCFD2, FAF1, RPL8, S100A9, ABCG1, RPLP1,
ACSL3, RPS24, RPS10, RPL27, RPL9, KRT18, APBB2, RPL32, RPL7A, FTL, RPS15, KRT8, RPL28, SLCO1B3-SLCO1B7, HPCAL1, VMP1, PTPN4, LOC102724023, CCDC138, RPS11, POTEF, HLA-B, LRBA, RPL7, RPS27A,
CELF1, RPL17-C18orf32, AHI1, RSL1D1, TNS4, RPL5, ATF4, RPLP0, NT5C2, SLCO1B3, RPL36A, TCF12, RSF1, SLC5A3, NAP1L1, ZSWIM6, RPS14, SERF2, PABPN1, RPL27A, RIGI, YBX3, UBE2E2, MYOF, RPS5
